Gene set: AB-11-VI02_1uM
Species: Homo sapiens
Database: Harmonizome dataset NIBR DRUG-seq U2OS MoA Box Gene Expression Profiles
Description: Dose=1uM, Amlodipine (Novartis, 2162)
Link: https://pubchem.ncbi.nlm.nih.gov/compound/2162
Set type: drug perturbation
Association: gene-drug perturbation associations by differential expression of gene following drug perturbation
Measurement: gene expression by RNA-seq

Increased expression (4):
- RPS13 (ribosomal protein S13)
- RPL10A (ribosomal protein L10a)
- RPS8 (ribosomal protein S8)
- MANBAL (mannosidase beta like)

Decreased expression (26):
SACK1G, CDC34, HYAL2, TUBB, DHRS2, PTOV1, NF2, COX6A1, SERPINH1, UBTF, SNRPB, EEF1A2, SRMS, WNT6, POLR2E, DTYMK, NLE1, AP2M1, CCT7, P4HB, NRBP1, HSD17B8, MRPL54, HSPA4, STOML2,
THY1
